Set: ROCK1 knockdown 96h PC3
Species: Homo sapiens
Database: Enrichr library L1000 Kinase and GPCR Perturbations
Set type: genes differentially expressed after knockdown, knockout, mutation or overexpression of the named gene
Resource: https://clue.io/

Up-regulated or higher (300):
ABCC5, ABHD4, ABL1, ACSS3, ACVR1, ADAP1, ADGRG3, ADRA2B, AGGF1, AGL, ALAS1, ALDH3A2, AMPD3, AQP1, ARAF, ASCL3, ATG10, ATG101, ATG13, ATG4B, ATP6V0A2, ATP6V1F, BAG4, BCL2L14, BLTP3B,
BNIP2, BRD2, BTNL3, C11orf71, C1orf216, C1QTNF1, C9ORF38, CACNA1I, CACNG2, CADM3, CALML3, CARD14, CBLB, CCDC30, CCDC82, CCDC85C, CCND1, CCZ1, CD248, CDK16, CDK5RAP3, CEP164, CES1, CHRNB4, CHRND,
CKM, CLEC16A, CLN8, COX7A2, CRX, CRYBB2P1, CSH1, CWC25, CYB561, CYP2C19, CYP2D6, DCAF13, DDR1-DT, DEFB126, DGKD, DNAAF11, DNAH9, DNAJA4, DNAL4, DOCK6, DPP8, DUSP12, DYM, E2F2, EAPP,
EFCC1, EFHD1, EIF2S2, ELOC, EPX, ERMAP, ESR2, EVL, FBXO11, FBXO4, FBXO40, FBXW10B, FICD, FLJ11292, FLJ42627, FN3K, FTH1P5, GABRA1, GABRB2, GABRQ, GABRR2, GAPVD1, GARRE1, GATA2, GCKR,
GFAP, GFOD1, GGTLC2, GID8, GJB4, GJB5, GJC2, GJD2, GMEB2, GMPPA, GP1BA, GP6, GPR15, GPR21, GPR22, GRM8, GRTP1, GTF2A1, GYPB, H2AC18, H2AC4, H2BC12L, H2BC6, H3C8, HAAO,
HAUS3, HCFC1R1, HDLBP, HECW1, HEPH, HESX1, HLA-DOA, HMCES, HOXA5, HOXD11, HP, HPS1, HTR3A, ID1, IFNA17, IGHMBP2, IGKC, IGKV1-5, IL1RAPL1, IL6, INPP5F, INTS3, IQSEC3, IRF2BP1, KCNMB3,
KDM3A, KIAA1614, KLHL2, KLHL25, KLHL28, KLRB1, KMT2D, KPLCE, KRT38, KRTAP1-1, LAMTOR5, LPAL2, LSP1, LUZP4, MAP2K1, MAPK4, MAST2, MAX, MEAK7, MFSD11, MOGAT2, MPG, MPHOSPH6, MPP2, MS4A5,
MT3, MTCL2, MYL4, MYO15B, MYT1L, MZT2B, NCOA3, NCOR1, NDUFA10, NMRK1, NMT1, NOS1, NPY6RP, NR2C2, NSDHL, NUP214, NYX, OGFR, OR10H3, OR3A1, OR7A17, ORC6, PARL, PBXIP1, PDCD1,
PDE4C, PDE4DIP, PFKFB4, PGM1, PHAF1, PHEX, PHIP, PKDREJ, PLA2G2D, PLK3, PODNL1, POFUT2, POU2AF1, PPP1CA, PPP1R3D, PRKY, PRPS2, PRSS23, PRX, PSMB3, PSMG2, PTGS2, PTPRB, RAB35, RALA,
RHOH, RIMS2, RLBP1, RNF114, RNF122, RNPS1, RPAP1, RPL14, RPL27, RPS3A, RWDD3, SBNO1, SCAF4, SCNM1, SEC14L3, SEC14L5, SEC23A, SEC24D, SEMA7A, SHBG, SLC13A2, SLC14A2, SLC24A2, SLC35D2, SMIM14,
SNRNP35, SPSB3, SPTLC3, SSTR3, STAB1, SUSD5, SYN2, SYNGR4, TAAR2, TBCCD1, TCF4, TENT5C, THPO, TIGAR, TJP3, TMEM177, TMEM184B, TNFAIP3, TNFRSF4, TOE1, TP53I11, TP63, TPH1, TRAPPC9, TRMO,
TSC1, TUBA1B, TUBG2, UBC, UBE2K, UBQLN4, UNC93A, UTY, VEGFB, VPS13A, WARS2, WDR13, WRNIP1, WSB1, WSCD2, ZBTB10, ZDHHC3, ZFR2, ZNF14, ZNF154, ZNF23, ZNF329, ZNF335, ZNF611, ZNF721

Down-regulated or lower (300):
UBE4B, HDGFL3, RASA1, CDH5, ANKRD7, MPDZ, SEC24C, PNKP, MRPS14, KCNJ13, ASPN, FOLH1, BUB1, GLB1L, POLR1F, COMT, MBOAT7, AMBN, LSS, NUDT13, EXOC5, BMP3, RASSF4, SLC25A31, CDH20,
LOC100131298, HADHA, DFFB, TXNRD3, MAPK11, AHCYL1, PAIP1, IZUMO4, SPACA1, VEZF1, ODF1, H2BC14, WAC, SDAD1, ALKBH4, QKI, TLL1, POLR2C, ARSD, ADORA1, PDLIM5, ADCY10, HTATSF1, PAGR1, NOX4,
PLSCR1, CCT8L2, RSPH14, WDR3, WDR77, GUF1, LATS1, TOP2A, ERG28, SLC9D1, TLE4, KIF2A, PGK2, OTUD7B, ISOC2, CEP170B, RRN3P1, NOL6, CD34, MTRR, GSAP, ABHD3, TAS2R13, CLTC, SCARA3,
BRCA1, LOC389906, STEAP4, CORT, RAD51D, DDB2, LRRC41, CFAP68, SLC4A10, RFC2, RNF32, RNF185, CEP55, SSB, OAZ3, MAN1C1, MERTK, DEPDC1, HPF1, NPHP1, AGTR2, IRGQ, LRRC75B, SNTB2, TRPC6,
RABEP2, MTOR, USP24, SIX6, GIMAP4, SP140, KCMF1, PRPF31, SP3P, PAGE4, MYH7B, KRAS, CAD, LOC51145, FNDC8, TEX264, GPR135, MITF, LOC440434, PCDHB8, RO60, PYGO1, MCPH1, NUP205, OPRM1,
CDH8, RPL39, POLDIP3, TNFRSF11A, ADAM5, NAA80, YTHDC2, ARHGEF10L, FMO1, MYL9, DGCR8, RABEP1, CYP2C9, ENOPH1, GPRC5C, SRPK1, PSMC3, COQ9, MRPS16, PSMC2, ELP3, RFPL1S, CENPI, PRIM2, TWSG1,
IL23A, DERL1, RABIF, LRP3, PBOV1, TACR1, KAT2B, GABARAP, ORC5, NAA15, HSPA1L, PGRMC2, UEVLD, ASPSCR1, SLC35C1, NHERF2, USP34, OCLM, FCAR, PCTP, PGRMC1, CPAP, DCAKD, LSM3, GEMIN4,
MS4A6A, ARHGEF4, RANBP3, OR7E19P, NADK, CMAHP, OR1A1, SYCP2, GART, TADA3, NOL9, TFR2, ZSCAN12, CFAP74, RUFY1, PLCH1, ADAMTS7, KIFBP, PDPR, PBRM1, CNR1, DOK2, HLA-B, SCN3B, EPB41L2,
SAMHD1, SLC6A16, SMO, LDHAL6B, H3C1, PREX2, C16orf95, PRR7, EZH2, TAS2R7, H4C13, LDLR, MPC2, RRP9, MASP1, IL4, SNRPD3, RPL3, MXRA8, CHMP4A, PPP2R5A, NCAPH, TMEM115, SIL1, LINC00474,
TRMT9B, RERE, HMG20B, CPLANE1, CACTIN, LBR, KIF22, COG5, NCKAP1, TAS2R4, YAF2, SLC36A1, PCNP, FIRRM, CSNK1G1, CHAF1B, UCN, ZNF254, DHX57, SUV39H2, CNGB1, ADGRB3, CNPPD1, KIAA1549L, PRELID3A,
CMTM6, GALK1, PHF1, CROCCP2, RGS9, FTO, WASHC5, FAM13C, SNX10, STAT2, UBR7, BET1, RAB3D, HNF1B, VAMP3, DOK4, DNM1, MED6, CATSPERB, GLUD1, INTS11, RAB28, METAP2, AP1B1, TACSTD2,
WDCP, CLPTM1, SMARCA1, TBKBP1, TRPC7, UBE2L3, SIRT6, MRM2, SLC12A1, ARHGAP11A, POLR1E, IFNB1, TRIP11, ALDH5A1, DMC1, HYDIN, RPL37, SNTB1, TRPC3, KLRA1P, MAP3K12, GRIK1, TIMP1, MIOS, NAGK
